Organism: Homo sapiens
Source: Harmonizome dataset Carcinogenome Chemical Perturbation Carcinogenicity Signatures
Set type: small molecule perturbation
Association: gene-small molecule perturbation associations by differential expression of gene following small molecule perturbation
Measurement: gene expression by L1000 assay

Increased expression (28):
ADO, CCDC92, GARRE1, CCL2, WASF3, AGR2, NOTCH1, KIF5C, HOXA10, GSTZ1, TIPARP, RTN3, MMP1, IKZF1, STUB1, PCNA, NRBF2, TBC1D12, WDR37, MEX3C, PCF11, ARID4B, TDP1, NPY1R, SNAPC1,
MELK, TRMT112, MFHAS1

Decreased expression (36):
- PMM2 (phosphomannomutase 2)
- CAB39 (calcium binding protein 39)
- DERA (deoxyribose-phosphate aldolase)
- CORO1A (coronin 1A)
- ACAA1 (acetyl-CoA acyltransferase 1)
- PCK1 (phosphoenolpyruvate carboxykinase 1)
- SORBS3 (sorbin and SH3 domain containing 3)
- KDM3A (lysine demethylase 3A)
- PPARGC1A (PPARG coactivator 1 alpha)
- RIPPLY2-CYB5R4 (RIPPLY2-CYB5R4 readthrough)
- DDX47 (DEAD-box helicase 47)
- SLC30A10 (solute carrier family 30 member 10)
- ZNF750 (zinc finger protein 750)
- BAAT (bile acid-CoA:amino acid N-acyltransferase)
- CSGALNACT1 (chondroitin sulfate N-acetylgalactosaminyltransferase 1)
- UGP2 (UDP-glucose pyrophosphorylase 2)
- SH2D4A (SH2 domain containing 4A)
- ADRM1 (ADRM1 26S proteasome ubiquitin receptor)
- CPNE2 (copine 2)
- EFHC1 (EF-hand domain containing 1)
- ADIPOR1 (adiponectin receptor 1)
- TDP2 (tyrosyl-DNA phosphodiesterase 2)
- SV2A (synaptic vesicle glycoprotein 2A)
- PRKG2 (protein kinase cGMP-dependent 2)
- SLC17A1 (solute carrier family 17 member 1)
- ADAMTSL3 (ADAMTS like 3)
- CA4 (carbonic anhydrase 4)
- ACADM (acyl-CoA dehydrogenase medium chain)
- ITGA10 (integrin subunit alpha 10)
- FOXF1 (forkhead box F1)
- NHEJ1 (non-homologous end joining factor 1)
- GPR19 (G protein-coupled receptor 19)
- PRR13 (proline rich 13)
- KATNIP (katanin interacting protein)
- BMAL2 (basic helix-loop-helix ARNT like 2)
- ANKRD28 (ankyrin repeat domain 28)

Gene set: CRCGN015_MCF10A.TP53.M_24H:A10
(e)-3h-indol-3-ylidenemethanol 101.84 um perturbation at 24 h in MCF10A.TP53.M (Carcinogenome)
